YES1
Homo sapiens, Harmonizome dataset LINCS L1000 CMAP CRISPR Knockout Consensus Signatures

YES proto-oncogene 1, Src family tyrosine kinase. This gene is the cellular homolog of the Yamaguchi sarcoma virus oncogene. The encoded protein has tyrosine kinase activity and belongs to the src family of proteins. This gene lies in close proximity to thymidylate synthase gene on chromosome 18, and a corresponding pseudogene has been found on chromosome 22. [provided by RefSeq, Jul 2008] (NCBI Entrez Gene Database, 7525)

Link: https://ncbi.nlm.nih.gov/gene/7525
Set type: gene perturbation
Association: gene-gene associations by differential expression of gene A following perturbation of gene B
Measurement: gene expression by L1000 assay

Increased expression (248):
NFATC3, NID1, CAV1, XIC, DKK1, MYBPC1, IGFBP2, SMC1A, IFI44, MDK, NES, ISG15, IFI44L, BCHE, NEFH, KCTD12, PUDP, GPM6B, SRPX, ALOX5AP, KLHL41, SLN, VWF, PEG3, SST,
HERC5, CFD, TNNT1, DLK1, CYP4B1, CD93, CKM, TIMM22, ALDH1A2, CYBRD1, EIF1AX, LCP1, IGFBP1, CSRP3, NSG1, MAGEA3, ALOX5, TNNC1, IGF2BP3, PIR, CCL20, NIBAN1, MYOT, ASS1, IFI27,
TMC5, GIMAP6, TMEM158, AP1S2, PNMA1, LPAR6, IL13RA2, OGN, TGFB1I1, PKIA, RNASET2, MYL1, LGALS13, LDB3, MX1, JCHAIN, RTN2, DPYD, PRKCA, IFIT1, ACTA1, AKAP12, PRAME, TSPAN7, IL33,
MYL2, ADH1B, FCGBP, CD40, SPARCL1, RNASE6, KDM6A, EDNRA, CXCR4, PCK1, ABCG2, ARL4A, PCOLCE2, LRRC17, CHAC1, CLDN5, HSPB1, BCAT1, C7, SHCBP1, LAMP3, ADI1, FGFR2, AOC1, HPGD,
ACP5, FABP1, IL10RB, SCGB2A1, TNNC2, MUC16, GNG4, USP18, NLGN4X, ZFP36L1, WT1, FABP4, GARS1, IGF1, GREB1, KMO, ACTG2, ZIC1, SRD5A1, MECOM, GJA1, OLFML3, MS4A4A, MYOZ2, SNAI2,
FBXL12, MAOA, PLP1, ITGA4, HOMER1, PRSS21, CRABP1, EMX2, FZD10, NELL1, HOXB2, CAV2, HNMT, CTH, GPM6A, CFI, PRDX2, CDH5, CDC20, TTN, CHN1, C1QA, FOXO1, G6PC1, MID1,
WLS, ABCG1, ZFPM2, TPM3, DMD, ACTA2, RAI2, EDF1, CD36, SLC16A5, F2RL1, MSX1, SMARCD2, CDC42EP3, PDLIM5, RELB, LAMA4, MLPH, RDX, CXCL13, RNASE1, RPS5, MX2, DEFA5, GPRC5B,
COCH, ARHGAP6, PLGRKT, ROBO1, PENK, DCHS1, DAXX, CAVIN1, STXBP6, ACKR1, MAGEA12, SCN3A, OSR2, ARG2, LSM5, PDGFC, METRN, ADGRG2, TIMP1, CEACAM1, AQP1, MYH2, SOAT1, TAC1, SLC39A4,
APOB, RRAGA, EDNRB, COL1A2, C1orf115, GNA11, FZD1, PSMB8, DMAC2L, OAS2, CYP3A4, SMPX, C14orf132, SH2B3, FKBP1B, NTAN1, PLLP, IFI35, MAP1B, MYH3, FEZ1, NEUROD1, IL1RN, XCL1, SLCO1B3,
EMP3, GAS2, STK10, FXYD1, GAP43, APOBEC3G, PHLDA1, ANXA10, AP2B1, RGS4, NHS, GSTZ1, NEFM, ADSL, ID4, DFFA, PTPRZ1, MCTP1, MSR1, C1QB, PEA15, GSDME, TGFB1

Decreased expression (250):
MAP7, KDM5D, MYO6, EIF1AY, LYN, KRT18, RPS4Y1, CD9, PXDN, PTPRD, SATB2, INHBA, KRT6B, TPD52L1, COMP, S100A8, KHDRBS3, MCOLN1, PHACTR2, GAL, CRIP1, LSR, PGGHG, SPRR3, KRT8,
CENPE, KRT7, DNAJC6, SSBP2, JUP, SPINT2, MYB, HSPA1A, SPRR2B, EZR, MCM2, DTX4, CRLF1, AKAP8, TACSTD2, ATP10A, EIF5A, PERP, MTA1, FOXC1, LMO3, KIF1B, STX7, AHNAK, KRT23,
SLC27A2, CEACAM5, SLC46A3, BBOX1, TXNDC9, NFKBIE, DSP, MBOAT7, KRT16, SLC38A1, LXN, RAB25, SHTN1, VCAM1, NEAT1, DNAJA3, WEE1, PPL, C1S, DDX21, ZFC3H1, SPINK2, DNAJB2, SPOCK1, FGFR3,
HK2, SYNE3, CEBPA, BSPRY, NPY1R, SIK1, TSPAN13, MYO5C, PLAAT3, KRT6A, SERPINI1, ERMP1, MFGE8, PI3, CTSV, KRT17, CLDN4, CST6, KRAS, TULP4, IPO13, VPS13C, TPD52, NKTR, FN1,
CXADR, CLDN1, FAAH, DDX17, AHI1, EIF5B, SPRR1A, CRIP2, AKR1C1, CCN2, NINJ2, ADO, HMGCS2, SERPINB4, PNISR, AMDHD2, PNN, MDFIC, ITGBL1, RHOB, GAB2, PROM1, FBLN2, BCAT2, DDIT3,
MST1, PLXNC1, BICC1, FARP1, MCTP2, GALNT7, COL11A1, PRMT2, BLNK, DRAM1, PPIF, RAPGEF5, FYN, CACNA1D, PLAU, SERINC5, DDX3Y, PDZK1IP1, RBPMS, PILRB, PITX1, WDR7, VAV3, MELK, ABLIM1,
ATP6V0E1, TLE2, GREM1, RSRC2, SYNE2, COL10A1, GSN, SLC26A2, TNK2, PKD1P1, RFX5, PEX3, ELF3, SPATS2L, CD55, CD46, ACKR3, FUT8, CTSA, UPF2, ASPN, EIF6, NID2, AQP5, UGGT2,
RAB17, NPC2, LRBA, ADM, EPS8L2, ANGPTL4, ST14, GOLGA8A, TBC1D12, SPRR1B, TRPM4, CMAHP, RASAL1, SC5D, NDRG1, PPP1R13L, ATP6V1A, PLD1, PLCD1, MFSD1, PER1, CYB5A, CRHBP, SMAGP, MAN1A2,
MAPT, SERPINB5, VTCN1, RAB20, NAMPT, SERPINB3, KLK6, PLXNB1, AKR1C3, CALML3, GOLGA4, UBE2A, CREG1, APLNR, SUSD6, PYY2, IRX5, LRP2, SNHG14, LRRC15, FBXO2, SPINT1, FADS3, EPCAM, RANBP2,
PRODH, MAPK8IP3, ASB13, QPCT, ICA1, S100A7, TPSAB1, EMP1, SEPTIN8, GLA, DAPK1, TARBP1, DNAJC1, DHCR24, ECE1, VAMP8, FNDC3B, CLTB, TRIO, LYPLA2, CTIF, CA2, NTRK3, CCKBR, BIK
